Set: CPC017 HEPG2 6H-kn-62-10.0
Species: Homo sapiens
Database: Enrichr library LINCS L1000 Chem Pert
Set type: genes differentially expressed after treatment with a drug or compound
Resource: https://clue.io/

Up-regulated or higher (34):
- ABI2 (abl interactor 2)
- ADCY2 (adenylate cyclase 2)
- ASRGL1 (asparaginase and isoaspartyl peptidase 1)
- BCL2 (BCL2 apoptosis regulator)
- C5 (complement C5)
- CBFA2T2 (CBFA2/RUNX1 partner transcriptional co-repressor 2)
- CCT8L2 (chaperonin containing TCP1 subunit 8 like 2)
- CCZ1 (CCZ1 vacuolar protein trafficking and biogenesis associated)
- CD33 (CD33 molecule)
- CDK16 (cyclin dependent kinase 16)
- CDK6 (cyclin dependent kinase 6)
- CLBA1 (clathrin binding box of aftiphilin containing 1)
- DIAPH1 (diaphanous related formin 1)
- DSG2 (desmoglein 2)
- EEF1D (eukaryotic translation elongation factor 1 delta)
- EPOR (erythropoietin receptor)
- FFAR2 (free fatty acid receptor 2)
- FNDC3A (fibronectin type III domain containing 3A)
- FSCN1 (fascin actin-bundling protein 1)
- GULP1 (GULP PTB domain containing engulfment adaptor 1)
- KLF3-AS1 (KLF3 antisense RNA 1)
- KRIT1 (KRIT1 ankyrin repeat containing)
- LAMB4 (laminin subunit beta 4)
- LSM14A (LSM14A mRNA processing body assembly factor)
- PIK3R3 (phosphoinositide-3-kinase regulatory subunit 3)
- PKLR (pyruvate kinase L/R)
- PYGL (glycogen phosphorylase L)
- RASGRP2 (RAS guanyl releasing protein 2)
- TCF20 (transcription factor 20)
- THAP11 (THAP domain containing 11)
- VIPAS39 (VPS33B interacting protein, apical-basolateral polarity regulator, spe-39 homolog)
- WNT7A (Wnt family member 7A)
- WSB2 (WD repeat and SOCS box containing 2)
- ZNF629 (zinc finger protein 629)

Down-regulated or lower (53):
- ATG3 (autophagy related 3)
- ARFIP1 (ARF interacting protein 1)
- DPP4 (dipeptidyl peptidase 4)
- CPOX (coproporphyrinogen oxidase)
- GPAA1 (glycosylphosphatidylinositol anchor attachment 1)
- FKBP14 (FKBP prolyl isomerase 14)
- GNAS (GNAS complex locus)
- AASS (aminoadipate-semialdehyde synthase)
- BARD1 (BRCA1 associated RING domain 1)
- CLSPN (claspin)
- COL4A4 (collagen type IV alpha 4 chain)
- ADAMTS13 (ADAM metallopeptidase with thrombospondin type 1 motif 13)
- COL4A3 (collagen type IV alpha 3 chain)
- GLYR1 (glyoxylate reductase 1 homolog)
- PLPP1 (phospholipid phosphatase 1)
- DOCK6 (dedicator of cytokinesis 6)
- NR0B2 (nuclear receptor subfamily 0 group B member 2)
- GNS (glucosamine (N-acetyl)-6-sulfatase)
- NR0B1 (nuclear receptor subfamily 0 group B member 1)
- AKAP8L (A-kinase anchoring protein 8 like)
- FPGS (folylpolyglutamate synthase)
- ANKRD12 (ankyrin repeat domain 12)
- EIF2B3 (eukaryotic translation initiation factor 2B subunit gamma)
- BLVRB (biliverdin reductase B)
- UBR7 (ubiquitin protein ligase E3 component n-recognin 7)
- GTF2E2 (general transcription factor IIE subunit 2)
- CGRRF1 (cell growth regulator with ring finger domain 1)
- HTT (huntingtin)
- ADAMTS8 (ADAM metallopeptidase with thrombospondin type 1 motif 8)
- ICAM1 (intercellular adhesion molecule 1)
- CSF2RA (colony stimulating factor 2 receptor subunit alpha)
- CCNC (cyclin C)
- HTR1D (5-hydroxytryptamine receptor 1D)
- CIZ1 (CDKN1A interacting zinc finger protein 1)
- RENBP (renin binding protein)
- CHML (CHM like Rab escort protein)
- EIF2S1 (eukaryotic translation initiation factor 2 subunit alpha)
- CTNNA2 (catenin alpha 2)
- BZW1 (basic leucine zipper and W2 domains 1)
- ATP5PO (ATP synthase peripheral stalk subunit OSCP)
- BBLN (bublin coiled coil protein)
- DLG3 (discs large MAGUK scaffold protein 3)
- CACNB1 (calcium voltage-gated channel auxiliary subunit beta 1)
- LDAH (lipid droplet associated hydrolase)
- WASHC3 (WASH complex subunit 3)
- BCL7A (BAF chromatin remodeling complex subunit BCL7A)
- ELP5 (elongator acetyltransferase complex subunit 5)
- IFRD1 (interferon related developmental regulator 1)
- EPS8L2 (EPS8 signaling adaptor L2)
- RALBP1 (ralA binding protein 1)
- CHPF2 (chondroitin polymerizing factor 2)
- BRD3 (bromodomain containing 3)
- DPYSL4 (dihydropyrimidinase like 4)
